Organism: Homo sapiens
Source: Enrichr library LINCS L1000 Chem Pert
Set type: genes differentially expressed after treatment with a drug or compound
Resource: https://clue.io/

Up-regulated or higher (95):
- APOE (apolipoprotein E)
- CYP51A1 (cytochrome P450 family 51 subfamily A member 1)
- PMP22 (peripheral myelin protein 22)
- SYK (spleen associated tyrosine kinase)
- RARB (retinoic acid receptor beta)
- EPOR (erythropoietin receptor)
- KIF5C (kinesin family member 5C)
- ADH5 (alcohol dehydrogenase 5 (class III), chi polypeptide)
- PLXDC1 (plexin domain containing 1)
- UBE2C (ubiquitin conjugating enzyme E2 C)
- ADCY2 (adenylate cyclase 2)
- PNLIPRP2 (pancreatic lipase related protein 2 (gene/pseudogene))
- DTNA (dystrobrevin alpha)
- KHDRBS3 (KH RNA binding domain containing, signal transduction associated 3)
- KIF2C (kinesin family member 2C)
- MNAT1 (MNAT1 component of CDK activating kinase)
- PPP1R14B (protein phosphatase 1 regulatory inhibitor subunit 14B)
- ST3GAL6 (ST3 beta-galactoside alpha-2,3-sialyltransferase 6)
- HAUS5 (HAUS augmin like complex subunit 5)
- SLC14A2 (solute carrier family 14 member 2)
- CDC45 (cell division cycle 45)
- FBXL12 (F-box and leucine rich repeat protein 12)
- HAVCR1 (hepatitis A virus cellular receptor 1)
- ZNF768 (zinc finger protein 768)
- NCKAP1 (NCK associated protein 1)
- CXCL13 (C-X-C motif chemokine ligand 13)
- PRY (PTPN13 like Y-linked)
- COPS8 (COP9 signalosome subunit 8)
- ATP2B1 (ATPase plasma membrane Ca2+ transporting 1)
- CROCC (ciliary rootlet coiled-coil, rootletin)
- CPN2 (carboxypeptidase N subunit 2)
- CDK10 (cyclin dependent kinase 10)
- NOS3 (nitric oxide synthase 3)
- CAV2 (caveolin 2)
- CSF2RA (colony stimulating factor 2 receptor subunit alpha)
- SYNGR3 (synaptogyrin 3)
- CAPN1 (calpain 1)
- MVB12B (multivesicular body subunit 12B)
- PTK2B (protein tyrosine kinase 2 beta)
- GAPDH (glyceraldehyde-3-phosphate dehydrogenase)
- IL15 (interleukin 15)
- CCL4 (C-C motif chemokine ligand 4)
- C2CD5 (C2 calcium dependent domain containing 5)
- ASRGL1 (asparaginase and isoaspartyl peptidase 1)
- PMPCA (peptidase, mitochondrial processing subunit alpha)
- SNCA (synuclein alpha)
- TSEN2 (tRNA splicing endonuclease subunit 2)
- LDB3 (LIM domain binding 3)
- ARID4B (AT-rich interaction domain 4B)
- GYS1 (glycogen synthase 1)
- NPBWR2 (neuropeptides B and W receptor 2)
- AKR1C3 (aldo-keto reductase family 1 member C3)
- DENR (density regulated re-initiation and release factor)
- PPP2R5D (protein phosphatase 2 regulatory subunit B'delta)
- CLDN15 (claudin 15)
- CCDC25 (coiled-coil domain containing 25)
- CRHR1 (corticotropin releasing hormone receptor 1)
- NBR1 (NBR1 autophagy cargo receptor)
- APBA1 (amyloid beta precursor protein binding family A member 1)
- CCL18 (C-C motif chemokine ligand 18)
- CDH3 (cadherin 3)
- AKR1A1 (aldo-keto reductase family 1 member A1)
- NR2F6 (nuclear receptor subfamily 2 group F member 6)
- FBXO9 (F-box protein 9)
- IGFBP1 (insulin like growth factor binding protein 1)
- OR10J1 (olfactory receptor family 10 subfamily J member 1)
- NCR3 (natural cytotoxicity triggering receptor 3)
- COQ8A (coenzyme Q8A)
- MAP2K2 (mitogen-activated protein kinase kinase 2)
- GINS3 (GINS complex subunit 3)
- FAM149B1 (family with sequence similarity 149 member B1)
- AKIRIN2-AS1
- EPS8 (EGFR pathway substrate 8, signaling adaptor)
- ITGB3 (integrin subunit beta 3)
- ABCF2 (ATP binding cassette subfamily F member 2)
- NR0B2 (nuclear receptor subfamily 0 group B member 2)
- DECR2 (2,4-dienoyl-CoA reductase 2)
- REX1BD (required for excision 1-B domain containing)
- MTMR7 (myotubularin related protein 7)
- MEIS3P1 (Meis homeobox 3 pseudogene 1)
- DOCK6 (dedicator of cytokinesis 6)
- ATP6V0E1 (ATPase H+ transporting V0 subunit e1)
- C1orf35 (chromosome 1 open reading frame 35)
- CLCNKB (chloride voltage-gated channel Kb)
- AGK (acylglycerol kinase)
- BMP10 (bone morphogenetic protein 10)
- NR0B1 (nuclear receptor subfamily 0 group B member 1)
- DPF2 (double PHD fingers 2)
- ARIH1 (ariadne RBR E3 ubiquitin protein ligase 1)
- ASMTL (acetylserotonin O-methyltransferase like)
- DR1 (down-regulator of transcription 1)
- JUN (Jun proto-oncogene, AP-1 transcription factor subunit)
- ADAM11 (ADAM metallopeptidase domain 11)
- ANP32A (acidic nuclear phosphoprotein 32 family member A)
- HSD17B11 (hydroxysteroid 17-beta dehydrogenase 11)

Down-regulated or lower (46):
- AAK1 (AP2 associated kinase 1)
- CDK2 (cyclin dependent kinase 2)
- BAIAP3 (BAI1 associated protein 3)
- ALDH18A1 (aldehyde dehydrogenase 18 family member A1)
- DDX17 (DEAD-box helicase 17)
- ACOX1 (acyl-CoA oxidase 1)
- NRIP3 (nuclear receptor interacting protein 3)
- ATP5MJ (ATP synthase membrane subunit j)
- ARMH3 (armadillo like helical domain containing 3)
- CLTB (clathrin light chain B)
- FZD7 (frizzled class receptor 7)
- ERBB2 (erb-b2 receptor tyrosine kinase 2)
- API5 (apoptosis inhibitor 5)
- CENPC (centromere protein C)
- ZNF10 (zinc finger protein 10)
- FBXO11 (F-box protein 11)
- CREB1 (cAMP responsive element binding protein 1)
- LMF2 (lipase maturation factor 2)
- FLJ11292
- CD93 (CD93 molecule)
- GAR1 (GAR1 ribonucleoprotein)
- CCNC (cyclin C)
- CPNE6 (copine 6)
- DNTTIP2 (deoxynucleotidyltransferase terminal interacting protein 2)
- FSD1 (fibronectin type III and SPRY domain containing 1)
- BLK (BLK proto-oncogene, Src family tyrosine kinase)
- ABCC3 (ATP binding cassette subfamily C member 3)
- HFE (homeostatic iron regulator)
- EML3 (EMAP like 3)
- MFNG (MFNG O-fucosylpeptide 3-beta-N-acetylglucosaminyltransferase)
- ERBB3 (erb-b2 receptor tyrosine kinase 3)
- NALF2 (NALCN channel auxiliary factor 2)
- PMAIP1 (phorbol-12-myristate-13-acetate-induced protein 1)
- ICMT (isoprenylcysteine carboxyl methyltransferase)
- BAMBI (BMP and activin membrane bound inhibitor)
- DNAJC9 (DnaJ heat shock protein family (Hsp40) member C9)
- EIF4B (eukaryotic translation initiation factor 4B)
- CBX8 (chromobox 8)
- STX1A (syntaxin 1A)
- ART3 (ADP-ribosyltransferase 3 (inactive))
- COL11A1 (collagen type XI alpha 1 chain)
- CCHCR1 (coiled-coil alpha-helical rod protein 1)
- BBS4 (Bardet-Biedl syndrome 4)
- ASGR2 (asialoglycoprotein receptor 2)
- CROCCP3 (CROCC pseudogene 3)
- LINC00472 (long independently transcribed non-coding RNA 472)

Gene list: CPC006 EFO27 6H-akt inhibitor iv-10.0
